Set: IGF2R
Organism: Homo sapiens
Source: Harmonizome dataset LINCS L1000 CMAP CRISPR Knockout Consensus Signatures
Set type: gene perturbation
Association: gene-gene associations by differential expression of gene A following perturbation of gene B
Measurement: gene expression by L1000 assay
insulin-like growth factor 2 receptor. This gene encodes a receptor for both insulin-like growth factor 2 and mannose 6-phosphate, although the binding sites for either are located on different segments of the receptor. This receptor functions in the intracellular trafficking of lysosomal enzymes, the activation of transforming growth factor beta, and the degradation of insulin-like growth factor 2. While the related mouse gene shows exclusive expression from the maternal allele, imprinting of the human gene appears to be polymorphic, with only a minority of individuals showing expression from the maternal allele. [provided by RefSeq, Apr 2013] (NCBI Entrez Gene Database, 3482)
Link: https://ncbi.nlm.nih.gov/gene/3482

Increased expression (250):
IFI27, BAMBI, MX1, REG3A, LGALS4, MSLN, XIC, CXCL12, IFIT1, IFI44, REG1A, MMP1, GATA6, OCRL, CXCL14, LSM5, LAMP3, SPON1, IFI44L, SERPINB6, RSAD2, PLK1, SMC1A, LGALS13, FABP5,
BCAT1, TFF1, ABLIM1, COL9A3, FOLR1, RAB4A, IL17RB, GMDS, MIA, GALNT6, PAPSS2, CEMIP, GPNMB, IMPDH2, PROM1, ST6GALNAC2, PRUNE2, ITGB4, FAR2, GPX2, KCTD12, C1QTNF3, SLC1A1, MFAP5, CCNA2,
DMAC2L, INPP4B, REG1B, ASS1, TSPAN8, HLA-DQA1, FAM30A, PTK2, PRKACB, PTH2R, IFRD2, THBS1, TCTA, DEFA5, BMP7, OSBPL10, INAVA, GPRC5B, DCHS1, MATN2, IFI16, MCOLN1, CCNE2, SLC12A2, ARHGEF10,
GPX3, OAS1, HPGD, RET, BACE2, ADI1, PUM3, CORO1A, HSP90B2P, PLLP, PLP1, SPRED2, GRB7, CEP57, CHEK1, ISOC1, UGT2B15, FOSB, FLT3, PDZD2, RNF128, MX2, RAD51, TOX, TUBB2B,
PLEKHB1, SEL1L3, GCNT3, ADGRG2, PCSK1N, MDK, MSN, TIPIN, SDF2L1, ZDHHC6, FGFR1, STK10, ATP10B, BMP2, TIMM9, ACAA2, MCUR1, SORBS3, TSPAN12, MUC2, CEP15, TENT5A, TAC1, MMP10, EPCAM,
ADAM28, DEFA6, LAMC2, TM4SF1, ISG15, PIP5K1B, CCN2, SPINK2, SLC25A5, LAD1, SPINK4, KHDRBS3, MELK, ACTA2, DMTF1, RPP40, INHBA, ARHGAP15, ENPEP, IL13RA2, SCRG1, OAS3, ACAT1, RGS1, STK17A,
JCHAIN, NR4A2, CA2, FXYD3, SHCBP1, HBEGF, ADH1B, EAF2, PIGP, KRT14, CLIC5, AKR1B10, ACAT2, ISG20, DNASE1L3, TXNDC9, COG7, GPC4, LXN, CYP3A5, SOX10, CHAC1, IFIT3, TM9SF3, SRM,
ECM1, GRAMD2B, FXYD5, MRPL19, DNAJC12, ZBTB20, MYBL2, CRYAB, SEMA5A, REEP1, PRODH, CSE1L, NPTX2, KLF4, FUT8, LIPG, SLC6A14, HSPA1A, FASTKD5, ARHGDIB, RPS6KA1, RIOX2, XBP1, LYPD1, OAS2,
ADAMTS1, GALNT3, SUMO3, SERPINB5, IL18, ASPN, DYRK4, CTSE, ABCG2, DEPTOR, C1QBP, FA2H, CLCA1, SPOCK2, SLC39A8, MAST4, CTBP2, TSPAN13, PDGFA, MRPL3, MISP, HLA-DRA, UROS, FOS, CDC45,
SUV39H1, TSEN2, TRIM36, FST, PRSS8, LACTB2, IFI35, PTN, TAGLN, AMIGO2, SEMA3B, LGALS9, FKBP11, IL16, MCAM, CYB561, HACD2, PXDC1, PPRC1, FGF13, BPHL, IL6R, KRT20, HOXD1, AP5M1

Decreased expression (249):
IGF2R LTF S100A8 S100A9 GAPDH NAMPT S100A12 RPS4Y1 G0S2 FCN1 LEF1 EREG ACSL1 FTH1 MMP9 IGF2BP3 FPR1 MSX1 CHI3L1 ENC1 SERPINA1 CHST2 CA12 NBPF10 STC1
ITGAM SOD2 IL7R PLBD1 AQP9 EIF1AY PLOD2 CPM G6PD EMP3 LGALS3 GLUL ID2 GNG11 NOTCH2 STC2 ARG1 PLCB1 MAGEA3 F13A1 COL6A3 RAD23B LGALS1 TMEM158 KRT23
CD14 PDP1 COL6A1 PLPP3 FGR WNT5A CST6 RXRA NIBAN1 VCAN QPCT STEAP1 FBLN1 CEACAM8 DEFA4 NFATC3 PPL HK2 TXNIP APOBEC3A FOXG1 DNAJA3 KCNJ2 PRF1 TIMP1
EIF4G1 GZMB MNDA TFPI WSB1 BSG PCDH9 FCGR3B TSPAN5 CHST1 NOTCH3 CCL2 CNPY3 LEPR AHNAK KYNU LTBP1 RTL8C KDM3A S100A11 SSX1 HK3 NADK IGFBP5 NAV2
PGD TNFAIP2 DLX5 GPER1 COL1A2 ALAS2 UBE2D1 PPM1H MYBPC1 CHKB KRT15 NRN1 PRAME MAFB ZBTB18 CXCR4 APMAP CLIC3 SLC14A1 GLG1 SLC11A1 TBC1D9B FGG CYBB PFN2
PYGL NFKBIE RTN3 SLC6A8 ZFP36L1 CCL20 CXCL8 FGFR3 KDM5D CYP1B1 ADAM9 MMP12 MEIS2 BPI APOA2 KLK11 LRIG1 LAMP5 MBOAT7 MMP8 BASP1 CAPG NT5E ELOVL5 CA11
NMT2 GNLY SLC2A3 TTN ABCC10 EIF2AK2 CDA LILRB2 ADCY1 F3 EFEMP1 GALNT12 EYA1 TLE1 CRYBG1 TULP4 MICAL2 LDB3 CPD RASGRP1 SDC4 SHTN1 SATB2 GNA11 HIRA
SSBP2 TNFAIP6 COL4A5 LOX LSS ZEB2 CKM IKZF1 SLC1A3 PPBP CTNNB1 NTRK2 EFHD2 SLC16A6 IL2RB H2BC12 NKG7 PTPRK C5AR1 VWA8 TYMP ADIPOR2 CES1 DIO2 CSTA
MAGEB2 BNIP3 SLC17A7 CST3 TNNI2 SHOX2 NEAT1 SCARB2 CKAP4 OLFM1 LDOC1 COL3A1 ACTA1 TGOLN2 RHOBTB3 GREB1 PBX1 CDK11A ACAP2 GCLC PCYOX1 SMARCA1 MAPKAPK2 GZMH ORM1
SLC26A2 CTSZ CGRRF1 DSG2 CTSB VAV3 CAMKK2 CCNG2 HIC2 CD9 CDC34 DYNLT1 HBD PILRA LGALS2 ANKRD28 HOXB6 ALOX5 CELSR2 PIK3R1 NINJ1 LCN2 PPP1R1A TGFBR3
